# picrotoxinin-2816

Organism: Homo sapiens
Source: Harmonizome dataset CMAP Signatures of Differentially Expressed Genes for Small Molecules
Set type: small molecule perturbation
Association: gene-small molecule associations by differential expression of gene following small molecule perturbation
Measurement: gene expression by microarray

Increased expression (99):
ZNF205, ICA1, CDH8, CYP2C9, LRP2, CACNB2, EPB41L1, PVT1, PCDHGB5, GSK3A, MED25, KCNN1, LMF2, DGCR8, ARHGEF1, ATP2A3, TRPM3, PAPPA, ZYX, PPP2R5B, ACTG2, TUBA3C, ESR1, ULBP1, MAGOH2P,
RAB3IL1, HOXA1, CAMK2B, CTSF, MAP2K7, SLN, C3orf18, SLC1A7, PRF1, CGA, PLLP, THBS3, ST7L, ZCCHC24, CTRC, DHRS12, SULT1E1, MUC2, ASIC3, TBXA2R, GSN, PADI1, HEMK1, CYP2A6, CORO7,
PRKG2, C1orf54, CD200, MMP25, NEB, FASLG, PRDM1, ALDH2, HNF1B, NR6A1, HIVEP3, XDH, NCKIPSD, TMC6, DNAH17, HPX, SPINK5, POU4F1, PRPH2, IL2, SGCD, N4BP2L1, MED16, CD8A, SPRR1A,
IFNA17, IRAK3, UBE2I, TP53I11, SPTLC3, GRPR, CEACAM1, CTDP1, KRT15, KREMEN2, LEPR, GAD2, LILRA6, DICER1, BUB1, KDM5C, SLC48A1, IL23A, MCAM, SPATA2L, PKNOX2, OSBPL10, KCNAB2, CAPN9

Decreased expression (98):
ABCC4 AFAP1 AFF4 ANKZF1 ATG16L1 B4GALNT1 BAP1 CAMK1 CCNO CCNT1 CEMIP CENPQ CHKB CHMP6 CHST7 CLDN9 CYP1A1 DNMT3A DYNC2H1 ECHDC3 ERMAP ETAA1 FAM86C1P FANCC FBXW12
FHIP2B FKBP10 FLCN FSTL3 GAA GAREM1 GPATCH2L HTR1E IGFBP6 ITPKB KCNN4 LAMA3 LRP5 LSM14B LZTS3 METTL22 MINDY3 MKNK2 MPP3 MTG1 MVD MYBBP1A MYO1D NAP1L2 NPY1R
NT5DC3 P2RY6 P3H4 PACSIN3 PHF21A PIM1 PKD2 PLA2G10 PLA2G12A PLCB3 PLD2 PLEKHA6 PNPLA6 PTDSS2 PTPRE QPRT REV3L RHOBTB2 RHPN1-AS1 RPIA RPL13P5 SCML2 SCRN3 SLC22A4 SLC25A28
SLC27A6 SLC2A8 SLC8B1 SMTN SNX16 SRD5A3 ST3GAL5 SULT2B1 TAP1 TARP TEP1 TMEM120B TTC33 ULK1 UNC119 WDR33 YY2 ZBTB22 ZNF324 ZNF532 ZNF696 ZNF813 ZNHIT2
